Set: CPC018 HT29 6H-ag 18-10.0
Species: Homo sapiens
Database: Enrichr library LINCS L1000 Chem Pert
Set type: genes differentially expressed after treatment with a drug or compound
Resource: https://clue.io/

Up-regulated or higher (178):
AASS, ACSBG1, ACTG1, ADCYAP1, AGRN, AIRIM, AK2, AKR1B1, ALDH3A1, ALDH3A2, ALDOB, ALG12, ALOX5AP, AMT, AMZ2, ANKRA2, ANKRD12, AP1M2, AP2S1, APBB2, APOE, APOO, AQP1, ARHGAP25, ARHGAP28,
ARHGEF15, ARHGEF3, ARPC2, ASB4, ASIC2, ASXL2, ATG9A, ATP11A, ATP2B1, ATP5F1D, ATP6V1E1, B3GALT1, BAP1, BBS4, BCL10, BCLAF1, BNC2, BRS3, C11ORF48, C5, CACFD1, CAPG, CAPZA2, CARMIL1, CASKIN2,
CAV1, CCDC106, CCHCR1, CCL17, CCL19, CCR9, CD81, CDC40, CDC45, CDH15, CDHR1, CDKN1C, CENPI, CEP68, CEP72, CEP97, CFH, CGGBP1, CHMP1B, CHMP6, CLN3, CLU, CMKLR1, CNPY2, COL1A1,
CREB3L1, CTBP1, CTTN, DAP, DCTD, DDIT4, DDX31, DERA, DGKG, DICER1, DLEC1, DLGAP2, DNAI2, DPM2, DUSP5, EDEM3, EIF1B, EIF4E2, EIF6, ELAVL1, EMSY, ENDOU, ENSA, EP300, EPHA3,
ERGIC3, ERLIN1, F11R, FAAP100, FAM149B1, FAM153A, FERRY3, FN1, FOXC2, GABRA3, GAS2, GATA1, GLRX3, GMCL1, GMPPA, GPC1, GPR22, GULP1, H3C11, HEBP1, HEMK1, HLF, HLTF, HNF4G, HNRNPAB,
HNRNPH2, HNRNPM, HOMER2, HOXA1, HSD17B11, HSP90B1, HSPH1, HTR5A, ICAM3, IL21R, INTS3, ITGB3, ITGB5, JPT2, KIF2C, KIF5C, KLHL21, LAP3, LOXL1, LOXL3, LSM14A, LYRM1, MELK, MIA2, MPIG6B,
NALF2, NFATC3, OR10H2, PCCB, PHGDH, PMM2, PNLIPRP2, POLD4, PTK2B, RBMX, REEP5, REG1CP, SH3BP5, SMC1A, SORBS3, SPDL1, SUB1, SYNGR3, TCERG1, TMCC1, TMEM258, TSPAN3, UBQLN2, VAV3, VWA7,
XPNPEP2, XYLB, ZNF586

Down-regulated or lower (51):
ANKRD49, ANAPC5, EBP, FAR2, COPS8, PIK3R4, SPAG7, CTTN, PRUNE1, RPN1, JADE2, PLCB3, AP3D1, ITGBL1, CPSF7, ITGB4, GFPT1, ADK, PSMG1, AP3S2, COPB2, STAT5B, NUS1P3, CEP57, COPS7B,
MAPKAPK2, ECEL1, RECK, DDX3X, DDX19A, FGF4, CDK10, FZD9, CNDP2, AKR1C1, COL4A3, AAMDC, FAM120A, OXCT1, NOS3, CPOX, TM4SF1, BMAL1, LBP, ASPN, CYP2E1, TIMM17B, RALBP1, BTF3P11, AURKA,
CYP2A7P1
